Set: Oxolinic-Acid
Species: Homo sapiens
Database: Enrichr library LINCS L1000 Chem Pert Consensus Sigs
Set type: genes differentially expressed after treatment with a drug or compound
Resource: https://maayanlab.cloud/sigcom-lincs/#/Download

Up-regulated or higher (243):
TMSB15A MYBL1 GALC EIF1 HLTF SFTPC TMEM258 GGH DHCR7 AIDA IGFBP2 DHRS9 CASP10 PLAC8 SFTPA2 GNLY ALG8 PLEKHF2 RAD51C LAMP3 HACD2 CCR2 HAL TXNIP SELPLG
CLC POLR2I HPF1 ARHGDIB TSPAN4 RAF1 COQ2 ADGRG6 PAQR3 MLPH ATP6V1D NDUFC1 PAK2 MDFIC PSTPIP2 SLC25A46 ECHDC3 SSR1 TAX1BP3 GTPBP8 CHST2 RAPGEF2 NTS CHMP5 FCER1A
ICAM3 LST1 LCP1 SORT1 LAPTM4B PLS3 FANCG SPINK5 ARL6IP1 SLAMF7 RPS27L AMIGO2 CLEC2B ORM1 S100A8 CRK SH3GL3 STAT4 HACD1 SFTPD NRBF2 CHI3L1 GSTA4 UPP1 KLHDC2
STX1A TSPAN31 TRIM37 RAP2B GREB1 HAUS3 SEL1L3 AAMDC ALDH2 MICB CALCOCO2 FST S100A9 MALL FBXO11 CD200 NKX2-1 GSTZ1 TRAPPC4 PPID CES1 C4BPA COXFA4 CTSW CCNA1
IL13RA2 SLC5A6 TSPAN5 PLGRKT RBM47 GLDC PEX11B KLRB1 DCXR LSM5 LY96 IFT25 TRIM68 SAMHD1 RANBP6 PLAAT3 CRYZ MAOA STOM CCNI BCHE YIPF1 APOC1 CLGN ARPC1A
RAB14 SELL ASCC3 POPDC3 CD48 GNAS POLR2L GNG11 FGG MAGEA3 DCP2 RBM14 AREG CLDN1 ECHDC2 CPM CXADR CITED2 ATP10B ANXA1 NPY1R XBP1 TRAPPC6A WIPI1 SHMT1
RSAD1 CTH CANT1 UBB LPL PSPH DHCR24 SCGB1A1 ASL HPSE DEFB1 PPP1R17 BLVRB PNMA1 IARS2 MRPS16 NDUFB6 WNT5A ERG28 POMZP3 ACAD8 BUD23 ITM2A HMGN3 BDH1
SHCBP1 HPGD HEBP1 NPM3 ATAD2 DPP4 ISOC1 OPN3 BTG3 CCK TYRO3 TOB1 PTGS2 TSPAN13 NELL2 EIF1AY HPGDS KDM5D CD38 PIM2 PRF1 UBE3B NLK BAG3 SLC15A2
TBC1D9 TENT5C PGRMC2 MET LMNB1 ABCB6 CFI SKP1 TFPI2 GGCX PTPN1 NID1 NXT2 HSD17B8 CHST7 EFEMP1 STUB1 PSMB6 MAMLD1 HIPK1 IL6ST RNF167 ZFAND6 ADGRF5 MXD1
FEZ1 SFTPB NELFB SLC1A1 PAPSS2 ZBTB18 MARCKSL1 ACSL4 NPTXR ZNF217 SLC17A7 PLAAT4 UNC13B SIRT3 PLAAT1 CXCL13 S100A12 SLC34A2

Down-regulated or lower (249):
EGLN3, COXFA4L2, MFAP2, SH3TC1, EPCAM, SPARC, CAPN2, ACTA1, IER3, GMDS, GPR20, EHF, FBXO21, MEIS2, CPB1, CD83, LEF1, BIK, ZFHX4, FAP, COL9A3, PENK, DLK1, SEMA6A, CRABP2,
LGALS1, CXCL14, SERINC5, CBFB, SMTN, LOX, MFAP5, ITM2C, PLA2G2A, CENPB, DES, NPIPB3, OLFM4, LGALS3BP, MAP7, NPDC1, PAN2, SAMD4A, PROM1, SNCAIP, PLEC, GAS1, VIM, ABAT, SPATS2L,
SETBP1, RGS16, SIX1, THBS1, SCD5, MAGI2, COMP, PPP3CA, SOD2, HMGCS2, TIMP2, SACS, LRP1, TCEAL9, SEMA5A, TENT5A, PPP1R3C, IGFBP6, TOX3, MMP12, FBN2, PRUNE2, ANO1, SFRP4, SOX9,
KRT17, FXYD6, HMG20B, DST, FOXF1, KLK6, PHKA1, KRT6A, MECOM, CPE, TRAF5, ZNF423, NNMT, COX7A1, VEGFA, TBX3, ARHGEF40, PKM, SCUBE2, OAS3, LRRC17, SLC6A8, PDE10A, ABCB1, PDZRN3,
WASHC4, CCN2, PHLDA1, CST1, PLAT, TRIM29, MARCKS, IGFBP5, CFTR, LPAR1, CTSK, COL14A1, RGS5, SH3BGRL, AKR1C3, HOXB6, POU4F1, NFASC, EPHB2, ID3, FOXD1, IGF2BP3, SERPINA3, MMP7, TIMP3,
REL, S100P, NEBL, MATN2, KHDRBS3, ENO2, POSTN, SDCBP, LTF, KRT14, ZNF652, HEPH, PLPP3, PLN, TWIST1, CACNA1D, APOD, ENOPH1, MAFB, GHR, MEIS1, PDGFD, PEG3, SLC4A4, CDH11,
GSN, CKB, SCG2, PFKP, MMP13, MGP, COL11A1, LPXN, FZD7, WFDC2, CD9, KRT23, GLT8D2, DACH1, SPARCL1, COL3A1, SLC24A3, TTN, ITGB4, ZNF91, INHBA, FN1, CAPN6, FMOD, S100A2,
RUBCNL, FZD10, FOXC1, VCAM1, ZNF395, KLF5, PLCB1, COL16A1, KRT7, TNFAIP2, DDR2, TGFBI, PTPRD, DUSP4, NTRK2, APOLD1, AQP3, CD14, FGL2, TRAF3IP2, KCNK3, IFIT1, LOXL2, TSPAN1, CNN3,
FOS, LIMCH1, FHL2, PCOLCE, KRT19, SERPINB5, AEBP1, FBXO2, RHOBTB3, COL6A2, PITX1, SNX7, AKAP12, RELB, CST6, ACKR3, TPM2, ASPN, NEFM, TPM4, GRIA2, ANK2, KANK2, SOBP, PON2,
PGAM1, ISG15, GAL, FBLN1, KIF16B, EPYC, CYP1B1, DUSP1, TPPP3, PDGFRL, ABHD2, MX1, ISLR, KIF1A, KRT20, SCG5, RIN2, FGFR1, ITGA6, CA2, SCRG1, SERPINF1, EGR1, TGFBR3
